santonin-4531
Homo sapiens, Harmonizome dataset CMAP Signatures of Differentially Expressed Genes for Small Molecules

Set type: small molecule perturbation
Association: gene-small molecule associations by differential expression of gene following small molecule perturbation
Measurement: gene expression by microarray

Increased expression (96):
ADAM23, ADGRL3, ADGRV1, AKAP1, AQP5, B3GNT3, BUB1, C22orf46P, CACNG4, CAMK2B, CCDC85C, CD1C, CDC42BPA, CISH, CLSTN3, COL4A6, CUL7, CYP3A5, DCTN2, DKKL1, DOCK6, DST, DSTYK, E2F4, EMC3,
ETV6, FBXO22, FBXW4P1, FGF5, FRMD4A, GMPR, GPER1, GPLD1, GPNMB, GPR22, GRM8, GSN-AS1, HDAC11, HSD17B6, HUWE1, IDI2-AS1, KANSL3, KIF1C, LAT2, MAN1A2, MAP3K8, MCM3AP, MLLT3, MLXIP, MLYCD,
MVB12B, NEFM, NEK11, NR5A2, NSD3, OR12D3, PDE4D, PEX3, PHF2, PMS2P3, POM121L2, PRPF18, PSMB1, PTPRR, RBMS2, RIMS3, RNF6, RUNX1T1, S100A5, SCN1B, SERPINA10, SGCD, SIRAL2, SLC25A30, SLC31A1,
SOHLH2, SSBP2, STEAP4, STXBP5L, SYCE1L, SYT12, TCP11, TGFB2, TIMP4, TLX2, TNFRSF4, TNIK, TRPM1, TTN, UGT2B15, XDH, ZC2HC1C, ZCCHC4, ZNF236, ZNF609, ZZEF1

Decreased expression (99):
- MTA2 (metastasis associated 1 family member 2)
- CYP2R1 (cytochrome P450 family 2 subfamily R member 1)
- PRB3 (proline rich protein BstNI subfamily 3)
- OR7E47P (olfactory receptor family 7 subfamily E member 47 pseudogene)
- RPRM (reprimo, TP53 dependent G2 arrest mediator homolog)
- MX1 (MX dynamin like GTPase 1)
- WNT7A (Wnt family member 7A)
- CXCL3 (C-X-C motif chemokine ligand 3)
- ZNF253 (zinc finger protein 253)
- RAB36 (RAB36, member RAS oncogene family)
- IFT70A (intraflagellar transport 70A)
- DNAH7 (dynein axonemal heavy chain 7)
- SELENOP (selenoprotein P)
- CPED1 (cadherin like and PC-esterase domain containing 1)
- PKD1L1-AS1 (PKD1L1 antisense RNA 1)
- STON1 (stonin 1)
- IQSEC2 (IQ motif and Sec7 domain ArfGEF 2)
- HLA-DMA (major histocompatibility complex, class II, DM alpha)
- PCDHGB5 (protocadherin gamma subfamily B, 5)
- PDE12 (phosphodiesterase 12)
- MRPL28 (mitochondrial ribosomal protein L28)
- RIN1 (Ras and Rab interactor 1)
- NPFFR1 (neuropeptide FF receptor 1)
- P2RY6 (pyrimidinergic receptor P2Y6)
- TAOK1 (TAO kinase 1)
- ABHD8 (abhydrolase domain containing 8)
- RUSC2 (RUN and SH3 domain containing 2)
- PLD2 (phospholipase D2)
- H2AC18 (H2A clustered histone 18)
- PLXNB3 (plexin B3)
- CLIC3 (CLIC family member 3)
- ZNF415 (zinc finger protein 415)
- SERGEF (secretion regulating guanine nucleotide exchange factor)
- LOC257152
- TOM1 (target of myb1 membrane trafficking protein)
- TMEM132A (transmembrane protein 132A)
- CNTLN (centlein)
- BCKDHA (branched chain keto acid dehydrogenase E1 subunit alpha)
- NAG18
- CCP110 (centriolar coiled-coil protein 110)
- FBRS (fibrosin)
- ZFP30 (ZFP30 zinc finger protein)
- SMAD7 (SMAD family member 7)
- SIX1 (SIX homeobox 1)
- KDM8 (lysine demethylase 8 (putative))
- LNPEP (leucyl and cystinyl aminopeptidase)
- ERN2 (endoplasmic reticulum to nucleus signaling 2)
- RBFOX1 (RNA binding fox-1 homolog 1)
- PGPEP1 (pyroglutamyl-peptidase I)
- H1-6 (H1.6 linker histone, cluster member)
- TSKU (tsukushi, small leucine rich proteoglycan)
- CES3 (carboxylesterase 3)
- NAA80 (N-alpha-acetyltransferase 80, NatH catalytic subunit)
- HDAC7 (histone deacetylase 7)
- SNPH (syntaphilin)
- DTX2 (deltex E3 ubiquitin ligase 2)
- PRSS8 (serine protease 8)
- BCL9 (BCL9 transcription coactivator)
- TIMM50 (translocase of inner mitochondrial membrane 50)
- SLC5A2 (solute carrier family 5 member 2)
- ANXA2P3 (annexin A2 pseudogene 3)
- CDADC1 (cytidine and dCMP deaminase domain containing 1)
- TNFRSF8 (TNF receptor superfamily member 8)
- GTF3C5 (general transcription factor IIIC subunit 5)
- FURIN (furin, paired basic amino acid cleaving enzyme)
- CEP170B (centrosomal protein 170B)
- BAAT (bile acid-CoA:amino acid N-acyltransferase)
- KLF3 (KLF transcription factor 3)
- ARL14 (ARF like GTPase 14)
- USP20 (ubiquitin specific peptidase 20)
- CD101 (CD101 molecule)
- EGR2 (early growth response 2)
- ANXA2P1 (annexin A2 pseudogene 1)
- ZNF510 (zinc finger protein 510)
- PRSS53 (serine protease 53)
- ERF (ETS2 repressor factor)
- H2BC15 (H2B clustered histone 15)
- EN1 (engrailed homeobox 1)
- PIM2 (Pim-2 proto-oncogene, serine/threonine kinase)
- DCAF10 (DDB1 and CUL4 associated factor 10)
- ACBD4 (acyl-CoA binding domain containing 4)
- A1CF (APOBEC1 complementation factor)
- THRAP3 (thyroid hormone receptor associated protein 3)
- GRAMD4 (GRAM domain containing 4)
- ADAM2 (ADAM metallopeptidase domain 2)
- MT1M (metallothionein 1M)
- DNAL4 (dynein axonemal light chain 4)
- SLC12A7 (solute carrier family 12 member 7)
- C1S (complement C1s)
- HOXC13 (homeobox C13)
- MBL1P (mannose binding lectin 1, pseudogene)
- ZBTB22 (zinc finger and BTB domain containing 22)
- PDE6C (phosphodiesterase 6C)
- ABHD17B (abhydrolase domain containing 17B, depalmitoylase)
- GBF1 (golgi brefeldin A resistant guanine nucleotide exchange factor 1)
- METTL25B (methyltransferase like 25B)
- MOB3B (MOB kinase activator 3B)
- LMTK1 (lemur tail kinase 1)
- H4C4 (H4 clustered histone 4)
